Taz Schwann Laminin Receptors GSE79115 1
Mus musculus, Enrichr library RNAseq Automatic GEO Signatures Mouse

Study: GSE79115
Set type: genes differentially expressed between conditions of a GEO RNA-seq study

Up-regulated or higher (250):
Ahnak2 Cystm1 Pmepa1 Parvb Trim72 Tnnt1 Ldha Timd4 Bin1 Mc4r Igsf1 Shisal1 Pygm Klk8 Iglc3 Adgrb1 Napsa Macrod1 Zdbf2 Cav3 Pdlim7 Actn2 Astn2 Sln Mmgt2
Gjb6 Myot Wnt11 Mthfd1l Galnt3 Ak1 Fbxl22 Tnc AW551984 Neb Eno3 Col18a1 Kcnf1 Snrpf Gm2420 Proser2 Jsrp1 Ugt1a6a Kif26b Snx16 Rec8 Cacng1 3425401B19Rik Krt8 Rara
Srd5a2 Dcx Prr32 Alpl Ddc Ddit4 Hspb7 Mlf1 Id4 Myog Hspb8 Wfdc18 Ephb1 Nptx2 Ighd Smyd1 Gpc1 Cxcl13 Dpy19l1 Cdh15 Dclk1 Obscn BC064078 Tnfrsf12a Igkc
Coq8a Ednrb Tmem26 Npl Bex1 Fabp3 Nr1h4 Tnfrsf21 Prxl2b Stc2 Sp110 Myoz2 Chrna1 Tnnt3 Klhl40 Myh3 A930009A15Rik Pkp2 Col2a1 Afap1l1 Asb2 Bfsp2 Itgb6 Lin7a Trim55
Il2rg Lrrc4c Cox8b Thy1 Cela1 Mro Slc16a3 Capn3 Syt5 Ablim3 Pax7 Fibin Synpo2l Itih5 Gm13889 Slc29a1 Mybph Klhl13 Tspan7 Gm43302 Rtn2 Arhgap32 Ldb3 Dok5 Ankrd2
Klhl31 Cebpb Cxcl14 Serinc2 Ptges3l Ceacam1 Igfn1 Ccnd2 Srl S100a4 Cavin4 Gnpda1 Rai2 Arhgap36 Ptx3 Ccnd3 Ccl19 Arpp21 Popdc1 Emilin1 Lrrc39 Siglecf Chchd10 Neto2 Cep85
Gcnt4 Sema3g Tpm2 Tbx2 Cpa4 Sypl2 Mettl21e Mymk Ttn Otop1 Casq2 Sel1l3 Pdlim3 Angpt2 Apba2 Olfm2 Adgre5 Actc1 Rtl1 Sybu Myoz1 Itgb1bp2 2310002L09Rik Mapt Serpina3f
Piwil4 Igfbp3 Cdkn1c Cryl1 Txlnb Cd19 Myl4 Tmem200a Cpq Cxcr4 Apobec2 Styxl2 Pgam2 Corin Parp14 Prkg2 Basp1 Fhdc1 Tcap Rpl30 Spock1 Tagln2 Unc45b Klhl41 Hmcn2
Mylk4 Art1 Ubd Tmod1 Myh8 Stbd1 Gapdh Popdc2 Myo5b Ninj1 Serpine2 Cadm2 Acsbg1 Vxn Atosa Ddr1 Chrne Pgbd5 Midn Des Kcnq4 AC152063.15 Srpx2 Cd52 Ptprd
Zeb1 Nalf1 Stard5 Gmpr Ntm Cd79b Myom1 Slc1a1 Ehd3 Rit2 Atp1b4 Gadl1 Tmem182 Chrdl2 Cd44 Pdlim1 Serpina3g Gm2a Col6a6 Atp1b1 Klk10 Cspg4 Tnnt2 Cd79a Mybpc1

Down-regulated or lower (250):
Aacs, Abca8b, AC109138.1, Acly, Acss2, Adam9, Adcy1, Adcy8, Adgrg1, Aif1l, Ank3, Arhgap24, Arhgef16, Arl5a, Art4, Arxes1, Arxes2, B4galt6, Bcar3, Bmerb1, C1ql3, Cacna1a, Cadm4, Calhm5, Carns1,
Caskin2, Ccdc42, Ccer2, Ccn4, Cd9, Cdh2, Cfap100, Chn2, Chp1, Chp2, Chst2, Clcn2, Clcn3, Cldn12, Cldn19, Cntn1, Cobll1, Col11a1, Col28a1, Col4a5, Cpeb2, Csgalnact1, Ctnna3, Ctnnal1, Cttnbp2,
Cyp51, Dclk3, Ddn, Dhcr24, Dhcr7, Dnah9, Drp2, Dusp14, Ecscr, Efcc1, Ehbp1, Eid1, Elovl1, Elovl6, Elovl7, Emid1, Emp2, Entpd2, Epb41l2, Epdr1, Erg28, Fa2h, Faah, Fads1, Fads2, Far1,
Fasn, Fbxo25, Fdft1, Fdps, Fgf1, Filip1, Fmn2, Fnbp1, Frmd3, Fst, Fut8, Gas2l3, Gask1b, Gcat, Gjb1, Gldn, Gm4294, Gmfb, Gnai1, Gng2, Gramd2a, Grb14, Gulp1, H2bc27, Hid1,
Hmgcr, Hmgcs1, Hsd17b7, Hspa4l, Idi1, Ids, Il16, Insig1, Kank4, Kcnk1, Kctd11, Kctd4, Kif3c, Kifbp, Klhl23, Kmt5a, Kras, Lama2, Ldlr, Lgi1, Lrig1, Lrrtm4, Lrtm2, Lss, Magi2,
Mal, Mfsd2a, Mid1ip1, Mindy2, Mlip, Mme, Mob3b, Mpv17l, Mpz, Mras, Msmo1, Mag, Mvd, Mvk, Myo6, Napepld, Ncmap, Ndfip2, Nek1, Nfe2l2, Nipa1, Nkain2, Nlgn1, Cnp, Npr3,
Nr2f1, Nr4a2, Nrcam, Nrp2, Nsdhl, Nxt2, Odc1, Ogn, Osbpl1a, Pank3, Pag1, Pcdh9, Pcyt1b, Pcyt2, Pea15a, Peds1, Pgcka1, Pip4k2a, Plaat3, Plscr4, Pmp2, Pmvk, Ppip5k2, Mbp, Prkcq,
Prx, Pter, Ptpdc1, Ptprt, Pmp22, Rab30, Rab8b, Rai14, Rap1gds1, Rasgef1c, Rdh11, Reln, Rhobtb3, Rimklb, Rassf4, Rnf13, Rnf141, Rtn1, Satb1, Sc5d, Sccpdh, Scd1, Scd2, Scn3b, Scn7a,
Sec24a, Secisbp2l, Sema5a, Sema6c, Sema6d, Septin3, Serpinb6b, Sh2d4a, Shroom2, Sigmar1, Sirt2, Slc25a1, Slc25a27, Slc36a2, Slc6a15, Slc7a2, Slit2, Smco3, Sncg, Snx7, Acat2, Sphkap, Spire2, Sptlc2, Sqle,
Srd5a1, Stard4, Suco, Svip, Syt11, Tdrd6, Tgfa, Tiparp, Tlcd4, Tll1, Tm7sf2, Tmem229a, Tmem245, Tmod2, Trib2, Tspan13, Ugt8a, Ust, Utrn, Vat1l, Vgll3, Wwp1, Zc4h2, Zswim5
